# CPC014 A549 6H-s1019-10.0

Organism: Homo sapiens
Source: Enrichr library LINCS L1000 Chem Pert
Set type: genes differentially expressed after treatment with a drug or compound
Resource: https://clue.io/

Up-regulated or higher (55):
- ABI2 (abl interactor 2)
- ABR (ABR activator of RhoGEF and GTPase)
- ACOX1 (acyl-CoA oxidase 1)
- ACTL7A (actin like 7A)
- ADCY9 (adenylate cyclase 9)
- ADH5 (alcohol dehydrogenase 5 (class III), chi polypeptide)
- ALMS1 (ALMS1 centrosome and basal body associated protein)
- ARHGAP12 (Rho GTPase activating protein 12)
- ASMT (acetylserotonin O-methyltransferase)
- ATP2A3 (ATPase sarcoplasmic/endoplasmic reticulum Ca2+ transporting 3)
- ATP6V0E1 (ATPase H+ transporting V0 subunit e1)
- C2CD5 (C2 calcium dependent domain containing 5)
- CAPN10 (calpain 10)
- CASP6 (caspase 6)
- CBLL1 (Cbl proto-oncogene like 1)
- CD4 (CD4 molecule)
- CD80 (CD80 molecule)
- CDC14A (cell division cycle 14A)
- CYP2W1 (cytochrome P450 family 2 subfamily W member 1)
- DDB2 (damage specific DNA binding protein 2)
- ERG28 (ergosterol biosynthesis 28 homolog)
- FLNA (filamin A)
- FLT1 (fms related receptor tyrosine kinase 1)
- FN1 (fibronectin 1)
- FZD9 (frizzled class receptor 9)
- GGCX (gamma-glutamyl carboxylase)
- GOSR2 (golgi SNAP receptor complex member 2)
- HNRNPA3 (heterogeneous nuclear ribonucleoprotein A3)
- ICAM2 (intercellular adhesion molecule 2)
- ITGA8 (integrin subunit alpha 8)
- ITGB3 (integrin subunit beta 3)
- ITSN2 (intersectin 2)
- KATNA1 (katanin catalytic subunit A1)
- KIAA0753 (KIAA0753)
- MAGOHB (mago homolog B, exon junction complex subunit)
- MSX1 (msh homeobox 1)
- MTMR7 (myotubularin related protein 7)
- NOTCH1 (notch receptor 1)
- NPRL3 (NPR3 like, GATOR1 complex subunit)
- NR2F6 (nuclear receptor subfamily 2 group F member 6)
- PPFIBP2 (PPFIB scaffold protein 2)
- PSG3 (pregnancy specific beta-1-glycoprotein 3)
- PTK2B (protein tyrosine kinase 2 beta)
- SNCA (synuclein alpha)
- SOX11 (SRY-box transcription factor 11)
- TAPBPL (TAP binding protein like)
- TGM2 (transglutaminase 2)
- TOR1AIP1 (torsin 1A interacting protein 1)
- ULK2 (unc-51 like autophagy activating kinase 2)
- WASHC3 (WASH complex subunit 3)
- XK (X-linked Kx blood group antigen, Kell and VPS13A binding protein)
- ZSCAN18 (zinc finger and SCAN domain containing 18)
- ZSCAN2 (zinc finger and SCAN domain containing 2)
- ZSCAN5A (zinc finger and SCAN domain containing 5A)
- ZSWIM1 (zinc finger SWIM-type containing 1)

Down-regulated or lower (31):
- ACSBG1 (acyl-CoA synthetase bubblegum family member 1)
- ADCY2 (adenylate cyclase 2)
- AP1M2 (adaptor related protein complex 1 subunit mu 2)
- APOC4 (apolipoprotein C4)
- ARHGAP25 (Rho GTPase activating protein 25)
- ARID5B (AT-rich interaction domain 5B)
- ASGR2 (asialoglycoprotein receptor 2)
- AURKA (aurora kinase A)
- BCL2 (BCL2 apoptosis regulator)
- CARMIL1 (capping protein regulator and myosin 1 linker 1)
- CCDC15 (coiled-coil domain containing 15)
- CCDC33 (coiled-coil domain containing 33)
- CCDC40 (coiled-coil domain 40 molecular ruler complex subunit)
- CHD7 (chromodomain helicase DNA binding protein 7)
- CHI3L1 (chitinase 3 like 1)
- CPNE6 (copine 6)
- CREB1 (cAMP responsive element binding protein 1)
- DEPDC5 (DEP domain containing 5, GATOR1 subcomplex subunit)
- EED (embryonic ectoderm development)
- EIF4E2 (eukaryotic translation initiation factor 4E family member 2)
- FAM149B1 (family with sequence similarity 149 member B1)
- FAM153A (family with sequence similarity 153 member A)
- GRIN2C (glutamate ionotropic receptor NMDA type subunit 2C)
- GTSE1 (G2 and S-phase expressed 1)
- IL1R1 (interleukin 1 receptor type 1)
- MTCL1 (microtubule crosslinking factor 1)
- SH3BP5 (SH3 domain binding protein 5)
- SKIC2 (SKI2 subunit of superkiller complex)
- SLC5A6 (solute carrier family 5 member 6)
- STMN1 (stathmin 1)
- XBP1 (X-box binding protein 1)
